# MAPK1IP1L

Organism: Homo sapiens
Source: Enrichr library LINCS L1000 CRISPR KO Consensus Sigs
Set type: genes differentially expressed after knockdown, knockout, mutation or overexpression of the named gene
Resource: https://maayanlab.cloud/sigcom-lincs/#/Download

Up-regulated or higher (249):
EFNB3, OLFM1, AKR7A3, HMGB3, ME1, LEPR, RNF128, CYFIP1, SORBS3, PPARG, DHFR, LBR, ESPL1, NDRG1, BMP2, HMGB1, ADGRL3, FASN, SPINK5, PRKAR2B, TSPAN12, CA2, NQO2, CHGB, SUB1,
HPGD, LPL, GPAA1, ACAA2, PDZD2, CCNB2, PIN1, MAPRE2, GLYAT, PLTP, L1CAM, ADAMDEC1, PPP1R1A, GCHFR, CXCL14, TIMELESS, ASPH, HILPDA, FBN2, CIT, EFR3A, MCUR1, TBC1D9B, KRT20, ARHGEF10,
MKNK1, PLPPR1, SFTPB, KIF11, NNMT, LSR, AURKB, HACL2, CENPE, MYBL2, ARL6IP1, WDTC1, TMPO, HNRNPA3, SCD, MSRA, ABCA2, CBR4, CDCA4, CBFB, S100B, FSD1, SNX10, CCNF, NEIL3,
LUZP1, RPA1, PIMREG, UBE2S, TSPAN13, CANT1, BSG, NETO2, CDH3, PRDX2, NFATC3, MAP7, NEK2, MUC2, TFF1, AKAP8, TENM1, OIP5, NTS, NELL2, UBE2N, SLC1A3, FADS2, FTO, ATP5IF1,
CYP1B1, NFIB, SPAG5, FRZB, VCAM1, CPS1, VIM, APMAP, NARF, HADH, SLC26A3, IFT81, INSIG1, PSD3, PTTG1, PPP3CA, GRB14, NCAPG2, ELF5, RAB11A, WDR7, NUSAP1, CYP2A6, ZG16, IMPDH1,
TECR, UGT2A3, CLU, TMSB15A, MRTFB, CD36, LTB, SIGLEC15, PIM1, MFAP2, ABHD2, KIF15, KIFC1, MPHOSPH9, PPP1R2, HMGB2, ANP32E, HMMR, KIF20B, CHEK2, PTP4A2, AKR7A2, CARTPT, KIF20A, CYB5A,
RNF130, NAE1, PCSK1, SLC6A8, PLK1, GOLGA8A, SIK2, BPIFA1, TSPAN4, GRINA, SPCS3, WASHC4, CUTC, PLIN1, HSDL2, AUNIP, HERPUD1, GAL, RPS6KA1, STAU2, KCNN2, TGFA, NUDT11, ADAM23, HS2ST1,
LRP2, BIRC5, CRLF1, PLP1, LGR4, TOP2A, TMEM255A, MMD, HS3ST2, CRABP1, NEMP1, TRIP13, COL9A3, RCAN2, HMG20B, TRPM4, CDC45, FOXM1, DSP, NCAPH, LIG1, LMNB2, LGALS1, ASF1B, SULT1E1,
PRC1, PKMYT1, ADAMTS3, MMP9, SPARC, PIP, SLC4A4, TNC, PDGFRL, ELOVL6, TARDBP, PDCD4, PC, TFF3, CH25H, LRRN3, PCK1, DHRS11, TBC1D31, STMN2, SERPINI1, PAFAH1B1, HDGF, ERBB2, DEK,
SDC4, PRKACB, PSIP1, TRAPPC3, FANCI, GLA, SUCLG2, CTSZ, HMGCS2, RFC5, CDKN1B, MAOA, PBX3, ARHGAP44, TBC1D30, RBM8A, KIF18B, ANOS1, FGFR3, SHLD2, ACSL1, ACSM5, RGS5, LMO3

Down-regulated or lower (243):
NEDD9, CLEC11A, SELL, TRIP6, CNIH1, RRAGD, MAL, GAB2, ASNS, TRIB2, CPM, SCEL, GULP1, PHLDA2, VTCN1, CYP4B1, ODC1, CSTA, TSC22D2, BEX4, PNMA1, IL10RB, MAPK1IP1L, CCNB1IP1, COL6A3,
IFI16, TBPL1, KRT13, DUSP5, TRIM38, MNAT1, LAMB3, KYNU, KLK8, HSPA2, BAG3, CRISP3, PLAC8, STK17A, KLF6, LGALS3, IRF9, COL14A1, PSEN1, RTP4, PAEP, CEBPD, CASP4, BIK, GLUL,
PREPL, CAV1, AKR1B10, CLIC5, RHCG, RAB11FIP1, MAGEA6, ELF3, ATF3, AHSA1, ANXA1, TIMM9, KLK10, CTTN, NUMB, OSR2, MSX1, ZNF430, HSPA1A, PEG10, SLC24A3, SCNN1A, AKAP12, RBPMS, DEFB1,
PTX3, SNAI2, F2RL1, HMOX1, SNAPC1, TM4SF1, ALOX5, PPP2CB, LMO4, CRYAB, GABRP, ZNF185, CEBPB, GALC, CHAC1, KLF4, TPD52L1, SERPINA5, KRT19, TICAM1, SCGB1D2, GRAMD2B, MYB, SLC25A46, PTP4A1,
CLDN10, PDZK1IP1, MRPL18, CAV2, BAG2, SLC27A3, COG7, EIF2B2, PLIN3, TRAF5, DAAM1, GDF15, CHIC2, GADD45A, DUSP1, LY96, CHN2, ACTR10, GLRX, LCN2, PLAU, ANXA3, PEG3, PLAGL1, TSPAN8,
APEX1, CLTB, IFI44L, IRF7, RRS1, PAK1, CFI, KIF5C, ZNF410, PSMB9, ACTB, STXBP6, CORO1C, CEMIP, FGG, TUBB6, SPTBN1, CEACAM6, MVP, EMP1, HSPH1, MMP7, TST, PRMT5, CDKN1A,
MYC, RIOK3, CNN1, ARMCX1, JAG1, RAB32, RSL1D1, GBP1, KRT18, RRAGA, BCAT1, GSTZ1, ITM2A, LPAR6, NT5E, SERPINB2, LANCL2, PPP4R3A, CLDN7, AGPS, CD93, CXCR4, ERAP2, ZNF91, GTF2H5,
ESR1, RNF167, CHORDC1, UPP1, ALB, IRF1, KRT23, KRT7, FXYD3, RHOBTB3, GJA1, DKK1, TMPRSS3, OPN3, MED6, IFI44, GBP2, SGK1, TACSTD2, TRIM16, COL15A1, TNFSF10, TMEM260, PLAAT4, IL6ST,
NPR1, RALA, FOLR1, SCGB2A1, DLK1, EXOC5, CSRP1, CITED2, S100A14, S100P, GRB7, ELL2, SSBP2, NCBP2, BAZ2B, CALCOCO2, SERPINB1, KLK11, PEA15, IFI27, IFIT1, ABHD4, ISLR, NMD3, DCN,
WT1, PICALM, CGRRF1, SLPI, IL33R, MAGEA3, AREG, ISG15, APOA2, GLS, ADGRG2, MFAP5, IFIT3, ZMAT3, STK38L, TNFSF4, RRAD, RBP1
